Organism: Homo sapiens
Source: Harmonizome dataset Tahoe Therapeutics Tahoe 100M Perturbation Atlas
Set type: drug perturbation
Association: gene-drug perturbation associations by differential expression of gene following drug perturbation
Measurement: gene expression by RNA-seq

Increased expression (100):
- IFNGR1 (interferon gamma receptor 1)
- ERRFI1 (ERBB receptor feedback inhibitor 1)
- B4GALT5 (beta-1,4-galactosyltransferase 5)
- SMAD3 (SMAD family member 3)
- MYH9 (myosin heavy chain 9)
- LRCH1 (leucine rich repeats and calponin homology domain containing 1)
- SIPA1L2 (signal induced proliferation associated 1 like 2)
- MAP3K5 (mitogen-activated protein kinase kinase kinase 5)
- ARGLU1 (arginine and glutamate rich 1)
- DST (dystonin)
- GPCPD1 (glycerophosphocholine phosphodiesterase 1)
- NRIP1 (nuclear receptor interacting protein 1)
- MACF1 (microtubule actin crosslinking factor 1)
- LUC7L3 (LUC7 like 3 pre-mRNA splicing factor)
- ZDHHC20 (zDHHC palmitoyltransferase 20)
- BCL2L1 (BCL2 like 1)
- PDZD8 (PDZ domain containing 8)
- MAN1A1 (mannosidase alpha class 1A member 1)
- SHB (SH2 domain containing adaptor protein B)
- VEGFA (vascular endothelial growth factor A)
- HIVEP2 (HIVEP zinc finger 2)
- ARHGEF12 (Rho guanine nucleotide exchange factor 12)
- PTPN12 (protein tyrosine phosphatase non-receptor type 12)
- RPS2 (ribosomal protein S2)
- ITGA2 (integrin subunit alpha 2)
- BRWD3 (bromodomain and WD repeat domain containing 3)
- SBF2 (SET binding factor 2)
- ARHGAP32 (Rho GTPase activating protein 32)
- SEPTIN9 (septin 9)
- CNBP (CCHC-type zinc finger nucleic acid binding protein)
- TMEM51 (transmembrane protein 51)
- MAP7 (microtubule associated protein 7)
- GCNT3 (glucosaminyl (N-acetyl) transferase 3, mucin type)
- PTBP3 (polypyrimidine tract binding protein 3)
- SH3GLB1 (SH3 domain containing GRB2 like, endophilin B1)
- ATP10B (ATPase phospholipid transporting 10B (putative))
- MPRIP (myosin phosphatase Rho interacting protein)
- BICRAL (BICRA like chromatin remodeling complex associated protein)
- ESYT2 (extended synaptotagmin 2)
- KMT2E (lysine methyltransferase 2E (inactive))
- APOL1 (apolipoprotein L1)
- RNF145 (ring finger protein 145)
- OGT (O-linked N-acetylglucosamine (GlcNAc) transferase)
- APOL2 (apolipoprotein L2)
- SRSF4 (serine and arginine rich splicing factor 4)
- YAP1 (Yes1 associated transcriptional regulator)
- NCOR2 (nuclear receptor corepressor 2)
- LMTK2 (lemur tail kinase 2)
- BRD4 (bromodomain containing 4)
- CAPRIN1 (cell cycle associated protein 1)
- ASPH (aspartate beta-hydroxylase)
- SLTM (SAFB like transcription modulator)
- PPP6R3 (protein phosphatase 6 regulatory subunit 3)
- YBX3 (Y-box binding protein 3)
- IL20RA (interleukin 20 receptor subunit alpha)
- TC2N (tandem C2 domains, nuclear)
- XDH (xanthine dehydrogenase)
- NCKAP1 (NCK associated protein 1)
- CEMIP (cell migration inducing hyaluronidase 1)
- ABCC3 (ATP binding cassette subfamily C member 3)
- CLTC (clathrin heavy chain)
- DHRS3 (dehydrogenase/reductase 3)
- SAMD12 (sterile alpha motif domain containing 12)
- PITPNC1 (phosphatidylinositol transfer protein cytoplasmic 1)
- SFTPA2 (surfactant protein A2)
- CKLF (chemokine like factor)
- CYTH1 (cytohesin 1)
- SPICE1 (spindle and centriole associated protein 1)
- HSDL2 (hydroxysteroid dehydrogenase like 2)
- GNG12 (G protein subunit gamma 12)
- ABHD17C (abhydrolase domain containing 17C, depalmitoylase)
- KCTD3 (potassium channel tetramerization domain containing 3)
- FGD6 (FYVE, RhoGEF and PH domain containing 6)
- SGK1 (serum/glucocorticoid regulated kinase 1)
- SPTBN1 (spectrin beta, non-erythrocytic 1)
- DNM2 (dynamin 2)
- BTAF1 (B-TFIID TATA-box binding protein associated factor 1)
- DIP2B (DIP2 acetate--CoA ligase B (putative))
- PHF3 (PHD finger protein 3)
- FGD5 (FYVE, RhoGEF and PH domain containing 5)
- EFHD2 (EF-hand domain family member D2)
- MRPS10 (mitochondrial ribosomal protein S10)
- FHL2 (four and a half LIM domains 2)
- IL6ST (interleukin 6 cytokine family signal transducer)
- PRSS3 (serine protease 3)
- TNIP1 (TNFAIP3 interacting protein 1)
- WAPL (WAPL cohesin release factor)
- USP47 (ubiquitin specific peptidase 47)
- CDCP1 (CUB domain containing protein 1)
- PNN (pinin, desmosome associated protein)
- PPP2R2A (protein phosphatase 2 regulatory subunit Balpha)
- CHST15 (carbohydrate sulfotransferase 15)
- GLYR1 (glyoxylate reductase 1 homolog)
- DSG2 (desmoglein 2)
- PLEKHA1 (pleckstrin homology domain containing A1)
- SKI (SKI proto-oncogene)
- TMEM154 (transmembrane protein 154)
- ADAR (adenosine deaminase RNA specific)
- SP3 (Sp3 transcription factor)
- HADHA (hydroxyacyl-CoA dehydrogenase trifunctional multienzyme complex subunit alpha)

Decreased expression (100):
- UBC (ubiquitin C)
- HSPA5 (heat shock protein family A (Hsp70) member 5)
- HSP90B1 (heat shock protein 90 beta family member 1)
- GAPDH (glyceraldehyde-3-phosphate dehydrogenase)
- RNF213 (ring finger protein 213)
- B2M (beta-2-microglobulin)
- PKM (pyruvate kinase M1/2)
- JUN (Jun proto-oncogene, AP-1 transcription factor subunit)
- ENO1 (enolase 1)
- TPT1 (tumor protein, translationally-controlled 1)
- PERP (p53 apoptosis effector related to PMP22)
- P4HB (prolyl 4-hydroxylase subunit beta)
- AHNAK (AHNAK nucleoprotein)
- ARHGAP26 (Rho GTPase activating protein 26)
- PTMA (prothymosin alpha)
- GMDS (GDP-mannose 4,6-dehydratase)
- INTS6 (integrator complex subunit 6)
- PARP14 (poly(ADP-ribose) polymerase family member 14)
- IFI6 (interferon alpha inducible protein 6)
- MX1 (MX dynamin like GTPase 1)
- CALR (calreticulin)
- SCD (stearoyl-CoA desaturase)
- EGR1 (early growth response 1)
- ANXA2 (annexin A2)
- RPL23 (ribosomal protein L23)
- PLSCR1 (phospholipid scramblase 1)
- N4BP2L2 (NEDD4 binding protein 2 like 2)
- CANX (calnexin)
- PDIA3 (protein disulfide isomerase family A member 3)
- RIGI (RNA sensor RIG-I)
- STAT1 (signal transducer and activator of transcription 1)
- MBNL2 (muscleblind like splicing regulator 2)
- DDX60 (DExD/H-box helicase 60)
- SP100 (SP100 nuclear body protein)
- EPSTI1 (epithelial stromal interaction 1)
- LYZ (lysozyme)
- PDIA4 (protein disulfide isomerase family A member 4)
- TMSB10 (thymosin beta 10)
- ZBTB20 (zinc finger and BTB domain containing 20)
- FOS (Fos proto-oncogene, AP-1 transcription factor subunit)
- SPDYA (speedy/RINGO cell cycle regulator family member A)
- PCBP2 (poly(rC) binding protein 2)
- HLA-B (major histocompatibility complex, class I, B)
- VMP1 (vacuole membrane protein 1)
- NPSR1 (neuropeptide S receptor 1)
- CHST11 (carbohydrate sulfotransferase 11)
- HLA-E (major histocompatibility complex, class I, E)
- EGLN3 (egl-9 family hypoxia inducible factor 3)
- ARL6IP1 (ARL6 interacting reticulophagy regulator 1)
- TOP2A (DNA topoisomerase II alpha)
- EIF2AK2 (eukaryotic translation initiation factor 2 alpha kinase 2)
- SQSTM1 (sequestosome 1)
- LCN2 (lipocalin 2)
- MX2 (MX dynamin like GTPase 2)
- POTEF (POTE ankyrin domain family member F)
- EZR (ezrin)
- IFI27 (interferon alpha inducible protein 27)
- RPS27A (ribosomal protein S27a)
- EXT1 (exostosin glycosyltransferase 1)
- PRKCA (protein kinase C alpha)
- CALU (calumenin)
- GFPT1 (glutamine--fructose-6-phosphate transaminase 1)
- ACTN4 (actinin alpha 4)
- LDHA (lactate dehydrogenase A)
- EEF2 (eukaryotic translation elongation factor 2)
- RHOBTB3 (Rho related BTB domain containing 3)
- CD46 (CD46 molecule)
- LOC112694756 (uncharaterized LOC112694756)
- ZMYND8 (zinc finger MYND-type containing 8)
- ATP1B1 (ATPase Na+/K+ transporting subunit beta 1)
- ZNF207 (zinc finger protein 207)
- MAML2 (mastermind like transcriptional coactivator 2)
- TSC22D1 (TSC22 domain family member 1)
- IRS2 (insulin receptor substrate 2)
- HLA-C (major histocompatibility complex, class I, C)
- CDHR2 (cadherin related family member 2)
- LOC102724023 (glutamine amidotransferase class 1 domain containing 3B)
- SYNE2 (spectrin repeat containing nuclear envelope protein 2)
- SPAG9 (sperm associated antigen 9)
- IGFBP3 (insulin like growth factor binding protein 3)
- GNAS (GNAS complex locus)
- S100A10 (S100 calcium binding protein A10)
- HLA-A (major histocompatibility complex, class I, A)
- MECOM (MDS1 and EVI1 complex locus)
- RAB7A (RAB7A, member RAS oncogene family)
- S100A6 (S100 calcium binding protein A6)
- ZKSCAN1 (zinc finger with KRAB and SCAN domains 1)
- MSI2 (musashi RNA binding protein 2)
- PGK1 (phosphoglycerate kinase 1)
- IRF1 (interferon regulatory factor 1)
- POLR2A (RNA polymerase II subunit A)
- FTH1 (ferritin heavy chain 1)
- RRBP1 (ribosome binding protein 1)
- EPCAM (epithelial cell adhesion molecule)
- RUNX1 (RUNX family transcription factor 1)
- PDIA6 (protein disulfide isomerase family A member 6)
- EIF4A1 (eukaryotic translation initiation factor 4A1)
- IFIH1 (interferon induced with helicase C domain 1)
- CTNNA1 (catenin alpha 1)
- DDX60L (DExD/H-box 60 like)

Set: Anethole trithione_COLO 205
Anethole trithione perturbation in COLO 205 cell line (Tahoe Therapeutics)
